Organism: Homo sapiens
Source: Enrichr library RNA-Seq Disease Gene and Drug Signatures from GEO
Set type: genes differentially expressed between conditions of a GEO RNA-seq study
Resource: http://www.ncbi.nlm.nih.gov/geo/

Up-regulated or higher (494):
CMTM6 DDX17 OFD1 SRSF5 ZFAND6 RPL10A ABRACL RPS15A RBMX STK38 TMEM123 RPL13A HSP90B1 UBE2L6 CCNG1 SEC31A LY9 RPLP0 WAC TASOR MATR3 H2AZ1 SUGT1 TNFSF10 DHRS7
OCIAD1 XAF1 TES PRKY MFNG NSD3 TESPA1 CDC42SE2 TMX1 TTC39C IL7R ATP5PB SRSF11 H3-3A CORO1A RPL30 RBBP4 PSIP1 RPS12 UBE2D2 ENO1 SBNO1 HDAC2 RP11-371A22 CCNI
C1orf162 ATP6V0E1 MT1E KMT2A GBP4 ACTB MAP3K1 ADAR ADD3 ARPC3 ACTR2 RPS23 TMEM45A SF1 RIF1 IFITM1 RAC2 LRP10 THUMPD1 ATP5MC3 POLR2B PTGER2 ATF7IP2 MCUB RBM25
RPL34 PIM2 GABARAP RASSF5 CLEC2D HNRNPR DDX5 GLG1 CNTRL ATRX RPL41 ANAPC16 COMMD6 RSBN1 EEF1A1P11 HAPSTR1 NPM1 EEF1B2 PHACTR2 SELL RPS27A ARL2BP CHURC1 ST6GAL1 NACA
CAPZA1 BCAP31 TGOLN2 SAR1A GIMAP4 ARL6IP5 RAP1A GBP5 RPL3 LAT GPR15 KRT1 EVI2B MORC4 KARS1 METTL3 RPL36A TIAM1 IFITM2 BCLAF1 AL078584 RPL37A TMED10 ITM2B HSP90AB1
VIM PPP4R3B APBB1IP CD47 PCBP1 API5 STOM CDC42 ARHGAP30 MFF HLA-E CLINT1 IL32 RPS13 THOC2 ATP6V0E2 HM13 RPLP1 RPSA RPS27 SMARCE1 SLC30A1 TMSB4X SRSF4 CFLAR
ATP5F1A DDHD1 SPN KTN1 TRAM1 RBL2 DEGS1 CALM2 CDV3 RPL6 TPM3 MTRNR2L6 DAZAP2 ATG12 JTB PSME1 PSMA1 ZNF24 PAIP2 PAG1 DDX3Y PSMA7 MAX AC004057 SLC44A2
AC016708 RPL15 CPNE3 VBP1 JAK3 PDE4DIP RSF1 CAMK4 ERP44 HNRNPM BTN3A2 GABARAPL2 LNPEP PYURF RPS5 LPXN PDK1 SHISA5 MIS18BP1 EPS15 SMG1 MAT2B TSPAN14 IL2RG CCSER2
ACTR3 PAPOLA ANKRD10 SELPLG LDHA PTP4A2 SLC40A1 WWP1 RPL27 INPP4B CD3G STARD7 GOLGA7 CENPK RPAP2 HNRNPDL SKP1 IPCEF1 RPS3A RPS26 MT2A LDHB SYPL1 EIF5A GBP2
TAPBP M6PR UBE2L3 LYRM7 RPL9P8 RPL39 TTC3 GTF3A TENM1 SLC38A1 RAD21 ATP1A1 ANXA6 ARGLU1 OPTN GTF2A2 SET ATP6V1G1 EIF3F PARP9 FLI1 SPCS3 TAX1BP1 BLOC1S6 RPS20
GCC2 TMBIM4 PDCD4 MOB1A SEC11A PIAS1 UGP2 STYX HELB GDI2 MGAT4A CASP1 LARS1 CYFIP2 WIPF1 MYL12B NCOA4 SSB NKTR PHC3 RPL5 MBNL1 PSMA2 BNIP2 NEMF
SH3BGRL SORL1 NUCLEOLIN RPL21 ARHGAP15 RPLP2 GRB2 HLA-B SCAF11 LBR ORMDL1 RAB7A SEC61A1 PDCD6IP PPP1CC SFT2D2 SRP9 ICAM2 CREBL2 EIF3L MTND1P23 LCP2 GIMAP7 RPS3 N4BP2L2
RPS8 CD52 CALM1 STAT1 RNF149 RPS2P5 CNOT7 LAPTM5 RPL12 SP100 DSTN PTPRCAP SERBP1 TRBC1 UBE2D3 EIF1AY MRFAP1L1 RP11-572P18 SOD1 LCK GBP1 SERINC3 ORC4 CTC-575D19 GIMAP6
CSNK1A1 USP9Y HINT1 TMBIM6 SSR1 GPSM3 PPA1 ITGAL HNRNPH1 SNX6 TRAC UHMK1 CASP2 RO60 ARPC4 TMEM256-PLSCR3 EMP3 PPIA CPSF6 SUMO2 PNN GOLGA4 TAP1 CD53 PRKACB
PRRC2C POLR2J3 SSBP1 CRBN SEC22B SUMO1 TCEA1 LIMS1 TMEM106B PTPRC RPL22 ANKRD12 ROCK1 SREK1 RPL19 HNRNPA2B1 RPL26 PHF3 TNFAIP8 CD3D DR1 DEK EEF1A1 RPS4Y1 FYB1
PA2G4 CTSS ADAM19 CD164 CAPZA2 LOC102724594 STK4 SLTM IFI16 PRMT2 TXNIP HNRNPU HSPA8 HNRNPF HNRNPK XRCC5 DOCK8 ERAP2 SPCS2 HLA-C FCMR LUC7L3 TUT4 APOL6 GIMAP5
TBL1XR1 CD4 RPS6 FUS SLC30A7 CNBP RPS14 MT1X XRN2 EMB ERBIN CELF1 ACAP2 ZNF207 TCF7 CSTB NAE1 RPS18 MDM4 MLLT3 GLRX RCAN3 RPL35A RPL32 FUBP1
PIP4K2A KDM5D RPL23A RPS25 PSME2 TXLNGY TC2N SH3BGRL3 AP000769 TPT1 RPL29 TERF2IP TNRC6B C11orf58 OGT MYCBP2 CD48 PFN1 CTNNB1 SERINC1 TMED2 AC010970 ETNK1 NCOR1 TMEM63A
GRSF1 SERPINB1 UBE2G1 ATP5F1E EIF4A1 RPL13 PLAC8 CAP1 YY1 PLP2 DENR PTGES3 UTY ATXN10 ARPC5 PYHIN1 EIF4G2 SP110 RPS19 COX7C PNISR CREBRF TMPO TRAF3IP3 ATM
RIPOR2 G3BP1 ZC3HAV1 MTRNR2L10 PCF11 DCUN1D1 MYC RPL7A RPS7 GIMAP1 IRF1 MYL12A SAMHD1 SON DYRK2 BRWD1 PPIB RASGRP1 SUB1

Down-regulated or lower (496):
ACTG1, AEN, AHNAK, AKAP13, ANXA1, AREG, ARF6, ARHGDIB, ARHGEF1, ARID5A, ARID5B, ARL4A, ARL4C, ARPC1B, ARRDC2, ARRDC3, ATF7IP, ATG16L1, B4GALT1, BCL11B, BCL2L11, BCL3, BHLHE40, BIRC2, BIRC3,
BRD2, BTG1, BTG2, BUB3, BZW1, C16orf54, C19orf48P, CA5B, CALM3, CAPZB, CBFB, CCDC69, CCDC88C, CCM2, CCND3, CCNH, CCNL1, CCR4, CCR6, CCR7, CD247, CD40LG, CD5, CD55, CD69,
CD74, CD83, CDC14A, CDC37L1, CDKN1A, CDKN1B, CEBPZ, CEMIP2, CENPC, CFL1, CH507-42P11, CHCHD2, CHD1, CHD2, CHLSN, CHMP1B, CHMP7, CHST11, CIAO2B, CIRBP, CITED2, CKAP4, CLK1, CNOT6L, COMMD5,
CORO7, COX4I1, CREM, CRIP1, CRIP2, CRYBG1, CSNK1D, CSRNP1, CXCR4, CXCR5, CYCS, CYTH1, CYTIP, DCTN6, DCXR, DDIT3, DDIT4, DDX24, DDX27, DDX3X, DHX36, DNAJA1, DNAJB1, DNAJB6, DNAJB9,
DPP7, DUSP1, DUSP16, DUSP2, DUSP4, DUSP5, DYNLT1, EEF1G, EEF2, EEIG1, EIF1, EIF1AX, EIF2S3, EIF3C, EIF3FP3, EIF4A2, EIF4A3, EIF4EBP2, ELF1, EMD, EML4, ETV3, EZR, FAM177A1, FAM53B,
FBXO34, FHIP2A, FKBP5, FKBP8, FLNA, FNBP1, FOS, FOSB, FOSL2, FOXP1, FTH1, FYN, G3BP2, GABARAPL1, GADD45A, GADD45B, GAPDH, GATA3, GDI1, GLUL, GNAS, GPCPD1, GPR132, GPR183, GSPT1,
H1-10, H3-3B, H4C3, HECTD1, HERC1, HERPUD1, HIF1A, HLA-A, HLA-DRA, HMGB1, HMGB2, HMGCS1, HMGN2, HNRNPA0, HNRNPA1, HNRNPC, HNRNPLL, HNRNPUL1, HSP90AA1, HSPA9, HSPH1, ICOS, ID2, IDI1, IDS,
IER2, IFI6, IFNGR1, IFRD1, IL10RA, IL16, IL21R, IL2RB, INPP5K, INSIG1, IRF2BP2, ISG15, ISG20, IST1, ITGA4, ITK, ITM2A, ITPKB, IVNS1ABP, JAK1, JMJD1C, JMJD6, JMY, JOSD1, JUN,
JUNB, JUND, KBTBD2, KDM2A, KDM5C, KDM6A, KLF2, KLF3, KLF6, KLHL36, KLRB1, KMT2E, LAIR2, LAPTM4A, LEPROTL1, LGALS1, LIMD2, LITAF, LMNA, LPAR2, LRCH4, LRIG1, LRRC8B, LRRC8C, LYPD3,
MAF, MAFF, MAP3K8, MAPK1IP1L, MARVELD2, MCL1, MCM6, METTL23, MMADHC, MOAP1, MRFAP1, MRPL10, MT-ATP6, MT-CO1, MT-CO2, MT-CO3, MT-CYB, MT-ND1, MT-ND2, MT-ND3, MT-ND4, MT-ND4L, MT-ND5, MT-ND6, MTATP6P1,
MTCO1P12, MTCYBP18, MTFP1, MTMR6, MTND2P28, MTRNR2L1, MTRNR2L12, MTRNR2L8, MYH9, MYLIP, MYO1G, NAB1, NAMPT, NDRG1, NFE2L2, NFKB1, NFKB2, NFKBIA, NFKBIZ, NGRN, NINJ1, NLRP1, NOP53, NOP58, NR1H2,
NR3C1, NR4A1, NR4A2, NR4A3, NSG1, NSMCE3, OASL, ODC1, OGA, ORAI2, OSER1, OSM, OXNAD1, P2RY10, P2RY8, PABPC1, PDCD1, PDE4B, PDE4D, PDP1, PELI1, PER1, PFKFB3, PHF5A, PHLDA1,
PIGT, PIK3IP1, PIK3R1, PIK3R5, PIM3, PIP4P1, PKIA, PLEKHF1, PLK3, PMAIP1, PNPLA8, POLR1F, POLR2A, PPP1CB, PPP1R15A, PPP1R15B, PPP1R16B, PPP2R5C, PPP4C, PRDM1, PREPL, PRKCH, PRKX, PSAP, PSMB4,
PTGER4, PTMA, PTP4A1, PXN, R3HDM4, RAB8B, RAC1, RACK1, RANBP2, RAP2B, RASGEF1B, RASGRP2, RASSF3, RBM38, RBM39, REL, RELB, RESF1, RGCC, RGS1, RGS16, RGS2, RHEB, RHOG, RHOH,
RILPL2, RIOK3, RNASET2, RNF125, RNF139, RNF166, RNF19A, RNPEPL1, RORA, RP11-217O12, RP11-231C14, RP4-765C7, RPL11, RPL17, RPL18A, RPL23, RPL27A, RPL31, RPL7, RPL9, RPS10, RPS16, RPS2, RPS29, RPS4X,
RSRC2, RUNX3, S1PR1, S1PR4, SAMSN1, SAP30BP, SARAF, SAT1, SBDS, SC5D, SDCBP, SEC14L2, SELENOK, SEMA4D, SERINC5, SESN3, SETD2, SF3B1, SGK1, SH3TC1, SIAH2, SIRAL2, SKIL, SLA, SLBP,
SLC16A6, SLC20A1, SLC25A3, SLC2A3, SLC3A2, SLC7A5, SMAD7, SMAP2, SMC4, SMCHD1, SNN, SNRK, SOCS1, SOCS3, SPOCK2, SPTY2D1, SQSTM1, SRGN, SRPRA, SRSF2, SRSF3, SRSF6, SRSF7, ST3GAL1, STAM,
STAT3, STK17A, STK17B, STMN1, SUSD6, SYAP1, TAF7, TAGAP, TAGLN2, TANK, TATDN3, TENT5C, TGFBR2, TIPARP, TMSB10, TMTC3, TMX4, TNF, TNFAIP3, TNFRSF1B, TNFRSF25, TNFSF8, TNIP1, TNKS2, TOB1,
TPM4, TRABD, TRAF4, TRBC2, TSC22D3, TSEN54, TSPYL1, TSPYL2, TUBA1A, TUBA1B, TUBA4A, TUBB4B, TXK, TXNDC11, U2AF1, UBA52, UBC, UBE2G2, UCP2, USP15, USP36, VAMP2, VPS13C, VPS37B, VSIR,
WBP2, WDR89, XBP1, XPO1, YBX1, YPEL5, YTHDF3, ZBTB1, ZBTB21, ZC3H12A, ZFP36, ZFP36L1, ZNF276, ZNF331, ZNF43, ZNF44, ZNF441, ZNF564, ZNF627, ZNF791, ZPR1

Gene set: Asthma TH2 cells (Blood PMBC) GSE75011
Study: GSE75011
